CPC004 HCC515 24H-guanabenz acetate-10.0
Homo sapiens, Enrichr library LINCS L1000 Chem Pert

Set type: genes differentially expressed after treatment with a drug or compound
Resource: https://clue.io/

Up-regulated or higher (111):
PSMF1 MEAK7 TIMP3 IL12A HLA-DRA CNOT3 CEP76 H2BC4 PIN1P1 KDM3A PLEKHH3 TAPBPL OSBPL7 KLHL9 DLD APOF NPAS2 ALOX5AP RBPMS NPRL3 NSDHL ZSCAN5A CPSF4 DDX4 IPO7
INO80B NAP1L1 YME1L1 PTPRC STAMBP CPD CDC14B ATP6V0E1 MAPK1IP1L ITGA2 PNP KCTD14 TCTN1 BCL7C ORC1 IFI44L CDKN2A ZWINT MAN2B1 PSG3 TCF12 LY75 NEU2 ABHD6 BET1
LEPR COPS7B TANC2 NRP2 TEF TXNRD1 EI24 CRBN IDUA CCND2 PRPF18 TBC1D1 DBI PID1 CNOT8 FRMPD1 CCDC30 PRR14 GMFB ITPR1 KDM4A GCLC ALMS1 IPO9 IL27RA
PRNP C2CD5 POLR2I SPICE1 NRG1 MARS1 MRM2 ST8SIA2 MYCBP2 TIPARP TRPM3 LOC100508797 AOX1 ITGA8 INTS9 WDR7 PAX8 GPATCH1 COPS8 TGFB3 CXCR4 GNAI1 SRCAP DMWD TALDO1
AP1S1 HIC2 GABPB1 SMC4 APBA1 SOS2 ZWILCH ENPP1 CCDC91 CCKAR OR10J1

Down-regulated or lower (33):
- SIRT5 (sirtuin 5)
- ASAH1 (N-acylsphingosine amidohydrolase 1)
- HCN2 (hyperpolarization activated cyclic nucleotide gated potassium and sodium channel 2)
- ARHGAP35 (Rho GTPase activating protein 35)
- FAM215A (family with sequence similarity 215 member A)
- EP300 (EP300 lysine acetyltransferase)
- DPYD (dihydropyrimidine dehydrogenase)
- CAPRIN1 (cell cycle associated protein 1)
- FGFR2 (fibroblast growth factor receptor 2)
- ABHD5 (abhydrolase domain containing 5, lysophosphatidic acid acyltransferase)
- CD81 (CD81 molecule)
- ZNF91 (zinc finger protein 91)
- PPP1R17 (protein phosphatase 1 regulatory subunit 17)
- NFX1 (nuclear transcription factor, X-box binding 1)
- PTGS1 (prostaglandin-endoperoxide synthase 1)
- CASKIN2 (CASK interacting protein 2)
- ABCC3 (ATP binding cassette subfamily C member 3)
- CLN3 (CLN3 lysosomal/endosomal transmembrane protein, battenin)
- ARFRP1 (ARF related protein 1)
- DKC1 (dyskerin pseudouridine synthase 1)
- DHRS2 (dehydrogenase/reductase 2)
- ASGR2 (asialoglycoprotein receptor 2)
- RETREG2 (reticulophagy regulator family member 2)
- DRD1 (dopamine receptor D1)
- EIF4EBP1 (eukaryotic translation initiation factor 4E binding protein 1)
- CASP10 (caspase 10)
- APOC4 (apolipoprotein C4)
- TOR1A (torsin family 1 member A)
- CBLB (Cbl proto-oncogene B)
- ZNF862 (zinc finger protein 862)
- GATA3 (GATA binding protein 3)
- HHEX (hematopoietically expressed homeobox)
- BRAP (BRCA1 associated protein)
